Compound: clebopride
Species: Homo sapiens
Database: DSigDB
Evidence: expression signature from Connectivity Map microarrays

Down in MCF7 cells (2):
- APP (amyloid beta precursor protein)
- TAF15 (TATA-box binding protein associated factor 15)

Up in PC3 cells (1):
HMOX1
